Differential Tumorigenic Liver Nod2 GSE153833 1
Mus musculus, Enrichr library RNAseq Automatic GEO Signatures Mouse

Study: GSE153833
Set type: genes differentially expressed between conditions of a GEO RNA-seq study

Up-regulated or higher (250):
Faap20, Mapk3, Calml4, Ccdc68, Adam23, Nenf, Slc68a1, Tsc22d4, Sds, Chpf2, Tmem45a, Trim2, Rbfox2, Dhcr7, Nrm, Nhej1, Prrg1, Sp140, Rbms1, Myo15b, Tnfaip2, S100a11, Pkp3, Cpne2, Large2,
Gsdmd, Aldh3b1, Itga5, Fyb2, Fam76b, Msr1, Efna1, Camk4, Sox9, Smc5, Sack1a, Galns, Raet1d, Rcn1, Pcsk9, Ctnnal1, Epsti1, Ppp1r3e, Cdc25b, Zfp950, Mmp14, Chka, Tcirg1, Syne1, Fam131c,
Zmynd15, Agtr1a, Arhgef16, Il10rb, Tmem164, Arrb2, Sybu, Calm2, Fam177a, Slc3a1, Gprasp3, Pitpnm1, Hapln4, Mcam, Plscr3, Nfkbiz, Ldha, Zc3h12d, Psmb5, Bmp1, Slc13a5, Shank2, Phyhip, Ralb, Nbdy,
Acer2, Slc1a4, Ammecr1, Rgs5, Mmd2, Hhipl2, Tstd3, Mylip, Ctdspl, Ntn4, F11r, Unc119, Jam2, Stard3nl, Plk2, Itm2c, Gimd1, Cebpe, Sema4a, Gja5, Shfl, H2-Q7, Flt4, Gas6, Fkbp14,
Slc7a4, Cxcl16, Cd47, Trafd1, Ifi27l2b, Lacc1, Eipr1, Pld2, Raet1e, Spats2l, E2f2, Lsr, Ier5, Emp2, Tead2, Epc1, Rtf2, Panx1, Smco4, Cd1d2, Mier2, Plxnb1, Ints6l, Ajuba, Rbm4b,
Haus3, Gem, Plxnd1, Sox18, Pter, Spsb3, Tjp3, Naip2, Lnx1, Ccdc170, Cutal, Gls, Clec14a, Uap1l1, Dna2, Miox, Cd9, Hes1, Spats2, Mthfd2, Aldh1b1, Tnfsf10, Rab3d, Cyp17a1, Mug2,
Cntnap1, Rps6kl1, Gmip, Atf5, Oas1g, Angpt1, Igha, Dbndd2, Notch3, Atp1b1, Cyp4f16, Traf7, Tmem51, Pak1, Sat1, Pde9a, Icam1, Specc1, Zfp750, Oas1a, Pmvk, Pcdh17, Heg1, Frmd4b, Pgd,
Rras, Hycc1, Sigmar1, Sertad3, H2-Q10, Acsl3, Ier3, Tpcn2, Orc6, Cdk9, Kmt5c, Serpina12, Mlkl, Tspan17, Dennd3, Tmem260, Plpp2, Cdca2, Tmem97, Usf1, Mid1ip1, Sstr2, Ccdc122, Itpripl1, Smim3,
Guca1a, Sh2d4a, Grk3, Armcx4, Mgat4b, Sall2, Nudt18, Fads1, Pcdh18, Arpc1b, Nemp2, Pck2, Rhoc, Siah2, Slc5a1, Tcf4, Tcf19, Cnp, Nradd, Nfkbie, Vamp5, Prkar2a, Gja1, Npdc1, Rasgrp2,
Flot1, Arl2bp, Itpka, Map3k1, Angptl8, Cyp3a57, Tmem86a, Chmp7, Nipal1, Scd1, Crym, Dusp10, Elf3, Pecam1, Wnt9b, Il22ra1, Cdc14a, Rab27a, Ap1s3, Hap1, Ggt6, Coro1c, Calcrl, Fgf21, Ehd4

Down-regulated or lower (250):
2610528J11Rik, A930018M24Rik, Abcc3, Abhd15, Abhd17b, Abhd18, Abhd6, Acad11, Acad12, Aco1, Aco2, Acot12, Acot2, Acox3, Acsf2, Acsl1, Acsm3, Adipor2, Adra1a, Adtrp, Afg3l2, Aldh9a1, Alpl, Apoo, Aqp4,
Arel1, Por, Arhgef37, Arhgef40, Arid5b, Aspa, Atp6v0a2, Atrn, Atxn7l1, Bcl2l13, Bcl9l, Bcs1l, Bfar, Bphl, Bpnt1, C330018D20Rik, Calcr, Casp8, Ccdc91, Cdc40, Cdk18, Ces1g, Ces3b, Chdh, Cipc,
Cln8, Clpb, Cnmd, Cobll1, Cog4, Coq10b, Coq3, Cpox, Crebrf, Cyb5d1, Cyp2b10, Cyp46a1, Cyp4f17, D630039A03Rik, Ddo, Decr2, Dmgdh, Dnai4, Dnajc28, Dnmbp, Dsg2, E2f8, Efna5, Ehhadh, Eif2ak1,
Erc1, Fam149b, Fbxw8, Fig4, Fitm2, Fmo1, Ftsj1, Fzd8, Gbp11, Gcdh, Gfm2, Glyctk, Gm14403, Gm14584, Gm14749, Gm18360, Gm21742, GM21967, Gm3375, Gm4724, Gm5828, Gm8116, Gmfb, Gpcpd1, Gstt2,
Hadha, Haus4, Hectd1, Herpud1, Homer2, Hsd17b4, Hspd1, Hyal1, Idh3b, Ift172, Igfals, Ikzf4, Immt, Itpr1, Ivd, Keg1, Kifbp, Klf9, Klhl33, Lama3, Letm1, Lonrf1, Lpin2, Lrp4, Lrrc15,
Lrrc61, LTO1, Lyplal1, Mafb, Maob, Map3k5, Marchf6, Mia3, Mid1, Mipep, Mpc1-ps, Mtg2, Mup-ps16, Mup-ps8, N4bp2, Nadk, Nceh1, Ndufaf1, Nf2, Ngdn, Nox4, Nr1i2, Nrep, Nt5dc2, Nup62cl,
Odc1, Onecut1, Opa1, Opa3, Osbpl5, Palmd, Pdp2, Peli2, Pex11a, Pex26, Pfkfb3, Pigg, Pitpnm2, Pitrm1, Plcb1, Plcxd2, Plekhf1, Plscr2, Pno1, Pnp, Pogk, Poli, Polr2b, Prex2, Prkaa2,
Ptk2b, Pus10, Pus7, Tns1, Rab2b, Rab43, Rab7, Ralgapa2, Rapgef4, Rarres1, Reep6, Rhbdd2, Rhobtb2, Rnase2a, Rptor, Scgb1a1, Sec14l4, Selenoo, Sap130, Sftpc, Shmt2, Sirt2, Slc12a2, Slc23a2, Slc25a13,
Slc25a30, Slc25a32, Slk, Smarca2, Sntg2, Spout1, Spryd7, Suclg1, Supt16, Supv3l1, Susd1, Tacc1, Tbc1d30, Tbc1d9b, Thrb, Tmem131, Tmem267, Tmt1a, Tmtc2, Tpcn1, Tppp, Trappc10, Trim13, Trit1, Ttc39c,
Ttll5, Ttll8, Txlng, Txnip, Ube2q2, Ugt1a1, Ugt1a6b, Uqcc1, Usp38, Usp4, Vwa8, Wdr36, Wdr45b, Wdr46, Wdr48, Wee1, Xpnpep3, Zbtb20, Zfp655, Zfp965, Zfp973, Zfyve1, Zfyve9, Zkscan5, Zmiz2
